Organism: Homo sapiens
Source: Harmonizome dataset LINCS L1000 CMAP Signatures of Differentially Expressed Genes for Small Molecules
Set type: small molecule perturbation
Association: gene-small molecule associations by differential expression of gene following small molecule perturbation
Measurement: gene expression by L1000 assay

Increased expression (148):
1060P11.3, AAMDC, ABCG1, ADAMTS5, ADIRF, AHR, ALDOB, ALDOC, APLP2, AREG, ARG2, ATF3, BBOX1, BLNK, BTBD3, CAP1, CBLB, CCNA1, CD36, CD55, CD9, CDKN1A, CDKN1C, CDKN2A, CDR2L,
CFD, CHGB, CITED2, CLTB, COL1A1, COL6A3, CPVL, CSTA, CTSB, CYB5R1, CYFIP2, DNM3, DUSP14, EFNA1, EZR, F11R, FADS3, FAM117A, FAXDC2, FBXO2, FKBP1B, FOLR1, FOXO4, FUCA1, GDPD5,
GLS, GM2A, GNAI2, GNS, GOLGA8A, GPR137B, GPX3, GRAMD2B, GRN, GSTA1, H1-2, H2AC6, H2BC12, H2BC12L, H2BC5, H3C10, HDAC5, HEBP1, HECA, HK1, IFI6, IFIT1, IGF2R, INPP1, INSR,
ISG15, L1CAM, LIPA, MAF, MAN1A1, MAOB, MAPRE2, MIR22HG, MLF1, MT1X, MXI1, NCAM1, NDNF, NDRG1, NEAT1, NEU1, NFIL3, NOSIP, NPC1, OAT, ORMDL2, PBXIP1, PCMT1, PEG10, PEG3,
PIEZO2, PIK3C2B, PLA2G15, POR, PRSS2, PTTG1IP, RAB11FIP1, RBKS, RCAN1, RGS10, RHOA, RHOF, RIOK3, RTN2, SARAF, SCPEP1, SERINC3, SERPINB5, SERPINE2, SFXN3, SH3BP5, SLC30A1, SMPDL3A, SORT1, SPINT2,
SPTLC2, SRD5A1, SST, STAR, SULT1C2, TACSTD2, TCF7L2, TCTA, TES, TFPI, TGFBR2, TIAM1, TIMP2, TIMP3, TMC6, TPP1, TPST2, UCP2, VAMP8, VAT1, VNN1, WDTC1, YPEL5

Decreased expression (149):
ADI1 ADM AGR2 AK4 AKAP8 ALDH3A1 ALDH5A1 ANP32B APOBEC3A ASPM ATF5 AURKA CA12 CBR3 CCL2 CCNA2 CD99 CDC25A CDC6 CDK1 CEACAM6 CENPA CHI3L1 CKS2 COL4A5
COL4A6 COL5A2 CTBP1 CXCL10 CXCL11 CXCL8 CXCL9 DEPDC1 DKK1 DLGAP5 DNAJC9 DPT DTL ECPAS EDN1 EIF1AY EMP3 EXO1 FANCI FGFR3 FKBP11 FOSL1 FOXM1 GAL GALNT12
GALNT7 GINS2 GINS3 GOLM1 GSAP GTSE1 HDDC2 HDGFL3 HJURP HMGA2 HMGB1 HMGB2 HNRNPA3 IDO1 IGLJ3 IGLV3-19 IPO5 ITGB5 KDM5D KIF11 KIF18B KIF20A KIF4A KLK11 LHX2
LMNB1 LMNB2 LRIG1 LRRC41 LTF MAD2L1 MCM2 MCM3 MCM4 MCM5 MDK MEIS2 MLPH MOXD1 MRPL15 MTERF3 MUC5B NAMPT NBN NCAPG NEIL3 NIBAN1 NME4 NRN1 NSMAF
P4HTM PAICS PAIP1 PARVB PAX6 PBK PFAS PGD PHF11 PLBD1 PNN POLE2 PRC1 RBM3 RCN1 RFC3 RGS2 RPIA S100A12 S100A7 SCUBE2 SENP6 SHCBP1 SLC25A15 SORBS3
SPAG7 SPC25 SPRY2 SRC SRSF7 STEAP1 SUB1 SUV39H1 SYNCRIP TNFRSF17 TP53 TRD TRIP13 TSKU TTN TUBB6 TWIST1 UBE2C VAV3 YKT6 YWHAE ZBED1 ZEB1 ZWINT

Gene set: BRD-K86797399_pracinostat_A549_24_h_1.11_um
